Organism: Homo sapiens
Source: Enrichr library RNAseq Automatic GEO Signatures Human
Set type: genes differentially expressed between conditions of a GEO RNA-seq study

Up-regulated or higher (250):
AC090498.1, ADGRG6, ADM, AHNAK2, AKAP12, AMN1, ANGPTL4, ANKRD12, ANKRD37, ANKZF1, APOLD1, AREG, ARID3A, ARID5B, ARL5B, ARRDC3, ARRDC4, ARTN, AUH, B4GALT6, BBS10, BCL3, BIRC3, BMF, BTG1,
BTG2, C1GALT1, C1orf210, CAMK2D, CCDC186, CCDC71L, CCNB1IP1, CCNG2, CD55, CDK7, CEP57, CFAP97, CLDN4, CLDND1, CLEC2D, CREBRF, CSTF3, CTBS, CTC-340A15.1, CTC-448F2.3, DBP, DDIT3, DDIT4, DDIT4L, DENND4C,
DHX32, DUSP16, DUSP5, EEF1A1P1, EEF1A1P10, EEF1A1P11, EEF1A1P12, EEF1A1P13, EEF1A1P14, EEF1A1P19, EEF1A1P4, EEF1A1P6, EEF1A1P8, EEF1A1P9, EFNA3, EIF4BP3, ELF3, ENPP5, ERN1, ERRFI1, EXPH5, F2R, FAM110C, FAM117B, FAM8A1,
FBXL20, FBXO32, FCHO2, FGF19, FKBP14, FKBP4P2, FNIP1, FRAT2, FZD7, GADD45A, GAPDHP61, GCC2, GDA, GDF15, GEM, GLS, GOLGB1, GRB7, GTF2IP4, H1-0, HBP1, HECA, HES1, HIVEP2, HNRNPA1P2,
HNRNPA3P10, HOXA13, HOXB6, HOXB9, HSP90AA6P, ICAM5, IFRD1, IL18, INSIG2, IRF2BPL, IRGQ, IRS2, JRKL, JUNB, KCTD11, KDM3A, KDM5B, KLF9, KLHL24, KRCC1, LEMD1, LINC02210, LIPH, LMTK1, LURAP1L,
LYST, MBTD1, MIA2, MMD, MMRN2, MOAP1, MOSMO, MOSPD2, MTCO1P12, MTCO1P22, MTCYBP18, MTND4P35, MXI1, MYCL, NAMPT, NOVA2, NPIPB9, NR1D1, NT5E, NYAP1, OSBPL8, OXR1, P4HA1, PAQR8, PAWR,
PCMTD1, PDCD4, PDK4, PER1, PGPEP1, PIK3C2A, PIK3CA, PIM1, PKMP2, PLK3, PLPP6, PNISR, PNRC1, PNRC2, PPP1R3B, PSMA6P1, PTCH1, PYGO2, RAB43, RB1CC1, RBM41, RFX3, RGS17, RHOBTB3, RICTOR,
RIOK3, RP11-119F7.3, RP11-122G18.7, RP11-16F15.2, RP11-254G11.1, RP11-475C16.1, RP11-475I24.9, RP11-510M2.7, RP11-598P20.5, RP11-624L12.1, RP11-627K11.1, RPL12P25, RPL13AP5, RPL13AP7, RPL15P3, RPL19P20, RPL23AP18, RPL23AP74, RPL31P11, RPL36AP43, RPL3P2, RPL7P1, RPL7P58, RPLP0P2, RPS2P6,
RPS4XP13, RPS4XP14, RPS4XP22, RPSAP54, RUNDC3B, SAMTOR, SAT1, SCG2, SERBP1P1, SERPINB1, SESN3, SGTB, SKIL, SLC17A5, SLC2A12, SLC2A3, SLC4A7, SLFN5, SNX16, SNX25, SOS2, ST13P6, STEAP2, STK17B, SYT1,
TCP11L2, TMEM161B, TMEM165, TMEM200B, TMEM69, TMSB4XP4, TNFAIP8, TTBK2, UBBP4, UQCRBP1, VPS13A, YPEL2, YPEL5, ZBTB10, ZC3H6, ZFC3H1, ZKSCAN8, ZNF204P, ZNF217, ZNF251, ZNF277, ZNF516, ZNF555, ZNF90, ZSWIM4

Down-regulated or lower (250):
AAR2, AC013264.1, ADPRS, ADRM1, AEN, AKAP17A, AKAP8, AL031664.1, AMOTL2, ANKFY1, AP000304.12, AP2S1, ARMC5, ATG101, ATP5ME, BDNF, BLOC1S1, BOLA2B, BRD2, BRPF1, BYSL, CCDC12, CCDC137, CCDC86, CCDC97,
CCND1, CCNF, CDC25A, CDC6, CDCA8, CDK12, CENPO, CHMP1A, COA7, COX4I1, CREBBP, CSNK1D, CTCF, DCXR, DDX31, DGCR8, DIDO1, DNAJA1, DNAJB1, DNAJB9, DNAJC11, DYNLL1, DYNLL2, E2F1, E2F8,
EBP, EEF1D, EFNB2, EHD1, EP300, EPC1, EPC2, ETFB, EXOSC4, FASTKD5, FBXO31, FEM1A, FEN1, FICD, FIS1, FZR1, GEMIN4, GINS2, GMPPB, GPAT4, GPATCH4, GRWD1, HCFC1, HERPUD1, HGH1,
HIRIP3, HSD17B10, HSPA1B, HSPA5, HSPA8, HSPH1, ID2, ID3, IMP4, ISY1-RAB43, JMJD6, KEAP1, KLHL18, KLHL21, KPNA2, L3MBTL2, LAMTOR4, LDLR, LETM2, LMNB1, MAEA, MANEAL, MCM10, MCM2, MCM4,
MCM5, MEPCE, METTL1, METTL13, MON1A, MRM3, MRPL17, MRPL27, MRPL55, MRPS18A, MRPS2, MRPS26, MRTO4, MSTO1, MUL1, MVD, MYBL2, MYC, MYL9, NCDN, NCOA5, NDUFA13, NDUFAF8, NDUFS2, NDUFS5,
NDUFS6, NFYC, NIP7, NMT1, NOP2, NOP56, NR2F2, NSDHL, NT5DC2, NUP62, ORC6, OVCA2, PEDS1-UBE2V1, PGAM5, PHC1P1, PHRF1, PLAGL2, PLK1, POLE3, POLR1G, POLR2I, POLR2L, POLR3H, POMK, PPAN,
PPIF, PPRC1, PREB, PSMC3, PSMD4, PTCD1, PTRH2, PUF60, RAB35, RAB8A, RBM12, RBM15, RBM4B, RDH13, RFC2, RGS2, RP11-134F2.8, RRP1, RRP7A, RRS1, SACK1D, SACK1H, SCAF8, SCO2, SDF2L1,
SERTAD1, SETD1B, SFN, SFPQ, SGTA, SHPK, SLC16A3, SLC19A1, SLC25A19, SMG5, SNRNP25, SNRNP35, SNX8, SPOUT1, SRCAP, SRM, SRSF2, SRSF6, SRSF7, STRA13, SURF2, SUV39H1, TACO1, TAF5L, TFIP11,
THAP7, TIMM10, TIMM13, TIMM22, TLCD1, TLCD3A, TMEM11, TMEM184A, TMEM201, TMEM214, TNIP2, TOE1, TPI1, TRA2A, TRA2B, TRAPPC2L, TRIM35, TRMT61A, TRPM2, TUBA1B, TUBA1C, TUBB2A, TUBB4B, TUBB6, TWNK,
UBA52, UBIAD1, UHRF1, URB2, URGCP, USP36, VWA1, WDR82, WWP2, XBP1, YJU2, YTHDF1, YTHDF2, YTHDF3, YWHAH, ZBTB2, ZFX, ZNF142, ZNF202, ZNF316, ZNF408, ZNF622, ZNF777, ZNFX1, ZWINT

Gene list: Transriptional Recovery Fbxw7 Counterpart GSE57397 3
Study: GSE57397
